# CPC006 SKLU1 6H-mln4924-11.1

Organism: Homo sapiens
Source: Enrichr library LINCS L1000 Chem Pert
Set type: genes differentially expressed after treatment with a drug or compound
Resource: https://clue.io/

Up-regulated or higher (74):
BTD, AP3S2, ESR1, SPIDR, CDC42EP1, GRN, HERC6, PDE4DIP, DDX28, CSF2RA, EHD1, DNMT1, PRG4, LMO4, CYP2A7P1, PLS1, NR0B2, SPICE1, DYNC1LI2, BCKDHB, ADAR, SORBS3, ASMTL-AS1, IQGAP1, RNH1,
SLC27A3, BTF3P11, BCL6, ITFG2, PARP2, PRUNE1, HEMK1, FARSA, ATP2A3, UBE2C, FPGS, YRDC, ZNF862, PSMD10, NR0B1, EHMT1, HNRNPL, HNRNPA3, CAB39, ARHGAP22, CA4, NARS1, PREPL, XK, AP2S1,
BMAL1, GOSR1, APOE, DTNB, CCDC144A, SPAG7, POGLUT2, ADAP1, CCT8L2, RETREG2, ASB9, BBX, ANAPC13, PTMA, SIGLEC8, BNIP3, ASCL1, GNG5, ATP9A, EPOR, CEP170, ITCH, ADCK2, GPR31

Down-regulated or lower (69):
ACSBG1 ADCY2 AICDA ANP32E APOE ARHGAP35 ARID5B ARPP19 ATF7IP ATP6V1C1 ATXN10 ATXN7L1 BCR BLK BNC2 C11orf71 CACNA1I CALU CAPN6 CAPRIN1 CARMIL1 CBLB CCDC59 CCHCR1 CD63
CDKN1A CNOT7 COL19A1 COPS7B CPS1 CRYZ CWC25 DDR2 DICER1 DNAH17 DSP DUSP22 EDEM3 ELK4 EZH2 FDFT1 FXR1 FZD7 GJD2 ID2 IL21R ITGB3 LSM14A MUC1 MYO10
NOSIP NPAS2 NR2F6 PHGDH PMPCA PNLIPRP2 PRCP PTK2B RAC2 RADX RARB RPAP1 SH3BP5 SLC5A6 ST3GAL6 TRMT5 TWF2 ZXDB ZXDC
